Organism: Mus musculus
Source: Enrichr library RNAseq Automatic GEO Signatures Mouse
Set type: genes differentially expressed between conditions of a GEO RNA-seq study

Up-regulated or higher (250):
Klf2, Ddi1, Spock3, mt-Nd3, Btk, Vamp1, Akap12, Slc24a2, Atf3, Mtmr2, H1f2, Grm4, Rbm43, Armcx5, Tmed2b, A730049H05Rik, Srpk3, Insig1, Flvcr2, Vwc2, Txnl1, Itpk1, Btg2, Emilin2, Stx17,
Hbb-bs, Trhr2, B4galt1, Gm43517, Plch1, Pmp22, Zfp36, Rsrc1, RP24-201K16.2, Mobp, Tpm4, Glo1, Cyrib, Srgn, Lhfpl1, Mag, Apold1, Myl12a, Ccn1, Slc17a6, Dclre1b, Zbtb25, Galnt5, Rasgef1b, Olig1,
Gm8206, 6430571L13Rik, Klf6, Tfrc, Mageb16-ps1, Kcnj8, Cycs, Zdhhc20, Arap2, Zfp612, Rs1, RP24-258B3.4, Mapk6, Znf41-ps, Nptx2, Smim3, Cfl2, Gm43491, Cd93, Ephb1, Tmem252, Gjc3, Col11a2, Il4i1, Ppp1ccb,
Alas2, Dpp4, Dennd3, Ptpn3, Ces5a, Septin4, Tmcc3, Kcne4, Id1, Bmf, Cdh7, Isy1, Camk2d, Arrdc3, Gpr146, Uxs1, Tnfrsf12a, Acot9, Ptpn4, Adgrl4, Wdfy1, Cdr1, LHFP, Hmgcs1, Bcl6b,
Cnn2, Vwa1, Inpp5j, Cttnbp2nl, Dstn, Gm3755, Gm14584, Scube1, Ucp2, Klf4, Igfbpl1, F2rl2, Cdc42ep3, Penk, Hif3a, Fgf2, Cdkn1a, Tbx3, Pglyrp1, Vmp1, Sgms1, Agpat5, Psenen-ps, Arrdc4, Rhou,
Mettl21c, Wnt3, Kcnk6, Tex9, Cdc37l1, Chrna4, Kazn, Depp1, Nes, Tsc22d3, Rasd1, Eva1c, Mog, Rora, Ctla2a, Gm14434, Maff, Mal, Foxf1, Amd2, Endod1, Gapdh-ps16, Myo1b, Pde8a, H1f3,
Dusp1, Zfp386, Trim16, Ntn4, Gm9913, Catsperz, Rims3, Slc35e4, Gm6158, Wipf3, Pbx3, Snx25, Rcan2, Pde1c, Acsl3, Plaur, B3galt1, Gimap6, Pwwp4b, Tspan2, Nts, Kansl2-ps, Lfng, Arrdc2, Sorcs1,
Ttll7, Rtkn, Tlr7, Tmsb10, Zdhhc22, Tcim, Rpl22l1, Edn1, Sgpp2, St3gal5, Plp1, Tprn, Epha3, Gpcpd1, Stmn4, Dnajb6-ps, Errfi1, Txnip, Tm6sf1, Hsd3b2, Csrnp1, Slc2a1, Robo4, Atp10b, Nfkbia,
Ppp1r15a, H3f3b, GM11518, Elmo1, Gm38317, Tubb4a, Asb4, Pla2g3, Ccn2, Dynlt2a2, Plin4, Polr3e, Mafk, Map3k15, Lama3, Zmat4, Olig2, Clic4, 4930523C07Rik, Sgk1, Cast, Epha2, Nostrin, Mgat5, Sertad4,
Card14, Pcdhb21, Plekha2, Gm13237, Spsb1, Arl4d, Map3k6, Gpr88, Clmp, Lsm7, Ankrd34c, Gm14326, Chrm2, H1f4, F3, Rpl9-ps6, Nuak2, Gm12879, Eif4a2, Dhx33, Klf9, Klf15, Selenos, Pls1, Gabrg2

Down-regulated or lower (249):
1110002E22Rik, 1700064H15Rik, Grp, AC245272.1, Actn2, AI467606, Ak4, Aloxe3, Ap5b1, Atf1, Atxn7l2, Axin2, B330016D10Rik, B3galt2, B4galt3, Bace2, Bahd1, Bcl9l, Bysl, C1ql3, C2cd4c, Cactin, Cbfa2t3, Cbx2, Cbx8,
Ccdc107, Ccdc117, Ccnf, Cdh9, Cfp, Ch25h, Chrm5, Clec2d, Clk1, Clk4, Col23a1, Col5a1, Col6a1, Cpne1, Cpne2, Cpne7, Cpsf4l, Crtac1, Crym, Cwc25, Cygb, Cys1, Dcn, Dcp1b, Dio3,
Dnase1l2, Doc2b, Dok3, Dtx4, Dvl2, Edrf1, Efnb2, Eif2s3y, Erdr1x, Fam110d, Fam171a2, Fancl, Fat4, Fbn2, Fbxl14, Fibcd1, Flvcr1, Fmod, Foxo6, Frzb, Fxyd6, Fyb1, Gadd45b, Gar1, Glp2r,
Gm10146, Gm11870, Gm12079, Gm12346, Gm14117, Gm15383, Gm15421, Gm15429, Gm15820, Gm15953, Gm16061, Gm16867, Gm17383, Gm17828, Gm18422, Gm2026, Gm20518, Gm20708, Gm2237, Gm2420, Gm26925, Gm27029, Gm29216, GM42641, Gm42878,
GM43796, Gm5353, Gm5859, Gm6123, Gm6263, Gm6611, Gm7536, Gm8116, Gm8730, Gpr101, H13, H2ac12, H4c14, Hes7, Hexim1, Hspa1b, Igfbp3, Iigp1, Il17rd, Ints10, Irf9, Irgm2, Isoc2a, Jag1, Jmjd6,
Jph4, Junb, Kbtbd8, Kcna3, Kcnf1, Kcng1, Kcng3, Klhl21, Kpna2-ps, Lime1, Lmbr1, Lratd2, Lrfn4, Lrrc19, Mageb16, Mamdc4, Mas1, Mdn1, Mettl13, Mettl25b, Mkks, Mov10, Mthfs, Mycn, Mylip,
Mzf1, Nab2, Ncoa5, Nfkb2, Nin, Nnat, Nnmt, Arc, Nos1, Npas4, Nptx1, Nr2f2, Nscme3l, Oas1a, Ocel1, Id3, Or51r1, Pcdh18, Pcdh19, Pcdh20, Pcdh8, Pcdhgb1, Pcdhgb8, Pde11a, Pelp1,
Per2, Plagl1, Plk5, Pnck, Pou3f4, Prdm15, Prrt1, Prrx1, Psmg1, Ptgds, Ptger1, Pwwp4a, Rab3d, Rarg, Rasl11a, Rbm14, Rbm24, Rfx1, Ripor3, Rnf135, Rnf166, Rnf32, Rpap1, Rpl7a-ps5, Rps7,
Rpsa-ps10, Rtl1, Rxrg, Samd9l, Scd4, Serac1, Serpina3g, Sfpq, Sh3rf3, Simc1, Slc22a6, Slc25a29, Slc26a4, Slc2a4rg-ps, Slc39a2, Slc7a3, Slit3, Snrpc, Sox18, Sstr1, Sstr3, St8sia4, Stx4a, Synpo, Taf5,
Tm6sf2, Tnfrsf25, Tpbg, Tpbgl, Tra2a, Trhr, Trim27, Trim46, Trim47, Trpc7, Try5, Vegfd, Vgll3, Xbp1, Zbed4, Zbtb39, Zdhhc6, Zfp142, Zfp213, Zfp235, Zfp334, Zfp82, Zfyve26, Zmym1

Gene list: Intellectual Parkinsonism Atp6Ap2 Fly GSE67541 1
Study: GSE67541
